Gene set: trifluoperazine-6341
Species: Homo sapiens
Database: Harmonizome dataset CMAP Signatures of Differentially Expressed Genes for Small Molecules
Set type: small molecule perturbation
Association: gene-small molecule associations by differential expression of gene following small molecule perturbation
Measurement: gene expression by microarray

Increased expression (98):
PHF7, FGF1, RNF125, SQSTM1, GLYR1, HMOX1, TRIB3, SEMA4G, SLC25A21, GPLD1, DDIT3, PTBP3, USP20, ABCA7, NSD1, SIRT4, CTH, ADCY6, C8orf44, PECAM1, PBXIP1, ITGA2, NOD1, BTN3A3, MMP14,
RNF19B, CISH, FOXO1, C1orf54, HERPUD1, PLCD1, IKBKE, CDC42BPA, MVK, NOL10, KHK, TNFSF9, POLR2J4, SLC7A11, CYP2B7P, UNC13A, SRRT, NUPR1, HSPA5, STC1, NUMA1, TUBGCP2, HSPA6, LAX1, CNN1,
LAMC2, HPS1, ATF3, AQP3, PLD2, PCK2, CYTH1, TMEM50B, ENTREP2, IGFBP7, INSIG1, MAP7, ALB, DCTN1, ELSPBP1, ZNF778, STBD1, MRPL44, TNFRSF8, PDE4DIP, INO80B, FGF16, ULBP2, SAMD4A, APOLD1,
STK16, CACNB3, LDB1, PLK3, SCN10A, NR0B2, ATF6B, TBC1D30, CDKN1A, RPS6KA2, HOXC10, LPCAT4, S100P, CXCL2, MT1M, KCNK1, TBC1D8B, STX16, SOS2, SEL1L, THBD, NCALD, FBXW10B

Decreased expression (99):
- ADGRF1 (adhesion G protein-coupled receptor F1)
- ALPK1 (alpha kinase 1)
- AP1G2 (adaptor related protein complex 1 subunit gamma 2)
- B3GNT2 (UDP-GlcNAc:betaGal beta-1,3-N-acetylglucosaminyltransferase 2)
- BRIP1 (BRCA1 interacting DNA helicase 1)
- CDH3 (cadherin 3)
- CFAP44 (cilia and flagella associated protein 44)
- CLPB (ClpB family mitochondrial disaggregase)
- CRISPLD2 (cysteine rich secretory protein LCCL domain containing 2)
- CTPS1 (CTP synthase 1)
- CUL9 (cullin 9)
- CYP27A1 (cytochrome P450 family 27 subfamily A member 1)
- DDX31 (DEAD-box helicase 31)
- DENND2B (DENN domain containing 2B)
- DGKZ (diacylglycerol kinase zeta)
- DPH2 (diphthamide biosynthesis 2)
- ELP3 (elongator acetyltransferase complex subunit 3)
- ETV4 (ETS variant transcription factor 4)
- EXOC5 (exocyst complex component 5)
- F8 (coagulation factor VIII)
- FAM168B (family with sequence similarity 168 member B)
- FHIP2B (FHF complex subunit HOOK interacting protein 2B)
- FHOD3 (formin homology 2 domain containing 3)
- FKBPL (FKBP prolyl isomerase like)
- FUZ (fuzzy planar cell polarity protein)
- FZD3 (frizzled class receptor 3)
- GALE (UDP-galactose-4-epimerase)
- GIT1 (GIT ArfGAP 1)
- GPR176 (G protein-coupled receptor 176)
- GPR87 (G protein-coupled receptor 87)
- GTF3C4 (general transcription factor IIIC subunit 4)
- HIRA (histone cell cycle regulator)
- HOXA4 (homeobox A4)
- HOXC8 (homeobox C8)
- IL7R (interleukin 7 receptor)
- JCAD (junctional cadherin 5 associated)
- JHY (junctional cadherin complex regulator)
- KDM5C (lysine demethylase 5C)
- KIAA1549L (KIAA1549 like)
- LIMS2 (LIM zinc finger domain containing 2)
- LOC730101 (uncharacterized LOC730101)
- MACO1 (macoilin 1)
- MAGEH1 (MAGE family member H1)
- MCM3 (minichromosome maintenance complex component 3)
- MED15 (mediator complex subunit 15)
- MICALL2 (MICAL like 2)
- MPDU1 (mannose-P-dolichol utilization defect 1)
- MRPL28 (mitochondrial ribosomal protein L28)
- MTG1 (mitochondrial ribosome associated GTPase 1)
- MYL9 (myosin light chain 9)
- NABP2 (nucleic acid binding protein 2)
- NHLRC2 (NHL repeat containing 2)
- NPY1R (neuropeptide Y receptor Y1)
- NRSN2 (neurensin 2)
- PACS1 (phosphofurin acidic cluster sorting protein 1)
- PLAC1 (placenta associated 1)
- PLCB3 (phospholipase C beta 3)
- POLA2 (DNA polymerase alpha 2, accessory subunit)
- POLR2J2 (RNA polymerase II subunit J2)
- POLR3D (RNA polymerase III subunit D)
- POMT2 (protein O-mannosyltransferase 2)
- PRR3 (proline rich 3)
- PSME3IP1 (proteasome activator subunit 3 interacting protein 1)
- QTRT1 (queuine tRNA-ribosyltransferase catalytic subunit 1)
- RIBC2 (RIB43A domain with coiled-coils 2)
- RIN1 (Ras and Rab interactor 1)
- RIPK1 (receptor interacting serine/threonine kinase 1)
- RPS6KA4 (ribosomal protein S6 kinase A4)
- RRN3 (RNA polymerase I transcription factor RRN3)
- RRP9 (ribosomal RNA processing 9, U3 small nucleolar RNA binding protein)
- SLC2A8 (solute carrier family 2 member 8)
- SLC46A3 (solute carrier family 46 member 3)
- SLC4A2 (solute carrier family 4 member 2)
- SND1-IT1 (SND1 intronic transcript 1)
- SNX5 (sorting nexin 5)
- SOBP (sine oculis binding protein homolog)
- STAG3 (STAG3 cohesin complex component)
- SUGCT (succinyl-CoA:glutarate-CoA transferase)
- SUGP1 (SURP and G-patch domain containing 1)
- SUZ12P1 (SUZ12 pseudogene 1)
- TAOK1 (TAO kinase 1)
- TARBP1 (tRNA guanosine 2 -O-methyltransferase TARBP1)
- TEX10 (testis expressed 10)
- THEM6 (thioesterase superfamily member 6)
- TM7SF2 (transmembrane 7 superfamily member 2)
- TRPV1 (transient receptor potential cation channel subfamily V member 1)
- TUBA3C (tubulin alpha 3c)
- UNG (uracil DNA glycosylase)
- VEGFB (vascular endothelial growth factor B)
- VPS33A (VPS33A core subunit of CORVET and HOPS complexes)
- WASF3 (WASP family member 3)
- WDR46 (WD repeat domain 46)
- WDR76 (WD repeat domain 76)
- ZBTB48 (zinc finger and BTB domain containing 48)
- ZFTA (zinc finger translocation associated)
- ZNF180 (zinc finger protein 180)
- ZNF254 (zinc finger protein 254)
- ZNF623 (zinc finger protein 623)
- ZXDC (ZXD family zinc finger C)
